Gene list: BRD-A00758722_NORETHYNODREL_VCAP_24.0_h_10.0_um
Species: Homo sapiens
Database: Harmonizome dataset LINCS L1000 CMAP Signatures of Differentially Expressed Genes for Small Molecules
Set type: small molecule perturbation
Association: gene-small molecule associations by differential expression of gene following small molecule perturbation
Measurement: gene expression by L1000 assay

Increased expression (120):
- 1060P11.3
- ABAT (4-aminobutyrate aminotransferase)
- ACOT9 (acyl-CoA thioesterase 9)
- ACSL3 (acyl-CoA synthetase long chain family member 3)
- ADA (adenosine deaminase)
- ADM (adrenomedullin)
- ANXA3 (annexin A3)
- ANXA5 (annexin A5)
- AREG (amphiregulin)
- ARHGEF18 (Rho/Rac guanine nucleotide exchange factor 18)
- ARMCX3 (armadillo repeat containing X-linked 3)
- ASPN (asporin)
- ATF3 (activating transcription factor 3)
- AZGP1 (alpha-2-glycoprotein 1, zinc-binding)
- BIK (BCL2 interacting killer)
- C6orf62 (chromosome 6 open reading frame 62)
- CARD10 (caspase recruitment domain family member 10)
- CD163 (CD163 molecule)
- CD52 (CD52 molecule)
- CD9 (CD9 molecule)
- CD99 (CD99 molecule (Xg blood group))
- CDKN1A (cyclin dependent kinase inhibitor 1A)
- CLIC3 (CLIC family member 3)
- CUX2 (cut like homeobox 2)
- DAG1 (dystroglycan 1)
- DAZAP2 (DAZ associated protein 2)
- DDIT4 (DNA damage inducible transcript 4)
- DSP (desmoplakin)
- EGFR (epidermal growth factor receptor)
- ELAPOR1 (endosome-lysosome associated apoptosis and autophagy regulator 1)
- ELOVL5 (ELOVL fatty acid elongase 5)
- ENTREP1 (endosomal transmembrane epsin interactor 1)
- F11R (F11 receptor)
- F3 (coagulation factor III, tissue factor)
- FABP4 (fatty acid binding protein 4)
- FHL1 (four and a half LIM domains 1)
- FKBP1B (FKBP prolyl isomerase 1B)
- FN1 (fibronectin 1)
- FNDC3B (fibronectin type III domain containing 3B)
- FZD5 (frizzled class receptor 5)
- GFPT1 (glutamine--fructose-6-phosphate transaminase 1)
- GJA1 (gap junction protein alpha 1)
- GLRX (glutaredoxin)
- GLUL (glutamate-ammonia ligase)
- GNMT (glycine N-methyltransferase)
- GPER1 (G protein-coupled estrogen receptor 1)
- GSTT2 (glutathione S-transferase theta 2 (gene/pseudogene))
- H1-0 (H1.0 linker histone)
- HGD (homogentisate 1,2-dioxygenase)
- HOMER2 (homer scaffold protein 2)
- INPP1 (inositol polyphosphate-1-phosphatase)
- IQGAP2 (IQ motif containing GTPase activating protein 2)
- IRF7 (interferon regulatory factor 7)
- IRS2 (insulin receptor substrate 2)
- ISG20 (interferon stimulated exonuclease gene 20)
- JUNB (JunB proto-oncogene, AP-1 transcription factor subunit)
- KLK11 (kallikrein related peptidase 11)
- KLK2 (kallikrein related peptidase 2)
- KRT18 (keratin 18)
- LDLR (low density lipoprotein receptor)
- LEPROT (leptin receptor overlapping transcript)
- LGMN (legumain)
- LIMK2 (LIM domain kinase 2)
- LOX (lysyl oxidase)
- MAFF (MAF bZIP transcription factor F)
- MATN2 (matrilin 2)
- MFAP5 (microfibril associated protein 5)
- MME (membrane metalloendopeptidase)
- MN1 (MN1 proto-oncogene, transcriptional regulator)
- MSMB (microseminoprotein beta)
- MT1M (metallothionein 1M)
- MXRA7 (matrix remodeling associated 7)
- NAT1 (N-acetyltransferase 1)
- NCF2 (neutrophil cytosolic factor 2)
- NEDD4L (NEDD4 like E3 ubiquitin protein ligase)
- NKX3-1 (NK3 homeobox 1)
- NLRP2 (NLR family pyrin domain containing 2)
- NUCB2 (nucleobindin 2)
- PIK3C2A (phosphatidylinositol-4-phosphate 3-kinase catalytic subunit type 2 alpha)
- PLSCR3 (phospholipid scramblase 3)
- POLD4 (DNA polymerase delta 4, accessory subunit)
- RAP1GAP (RAP1 GTPase activating protein)
- REEP5 (receptor accessory protein 5)
- RETREG1 (reticulophagy regulator 1)
- RHOBTB3 (Rho related BTB domain containing 3)
- SAT1 (spermidine/spermine N1-acetyltransferase 1)
- SC5D (sterol-C5-desaturase)
- SCGB1D2 (secretoglobin family 1D member 2)
- SCGB2A1 (secretoglobin family 2A member 1)
- SCP2 (sterol carrier protein 2)
- SEC22B (SEC22 homolog B, vesicle trafficking protein)
- SEC62 (SEC62 preprotein translocation factor)
- SERINC3 (serine incorporator 3)
- SERPINA1 (serpin family A member 1)
- SERPINA3 (serpin family A member 3)
- SH3BGRL3 (SH3 domain binding glutamate rich protein like 3)
- SHANK2 (SH3 and multiple ankyrin repeat domains 2)
- SLC26A2 (solute carrier family 26 member 2)
- SLC2A10 (solute carrier family 2 member 10)
- SLC2A3 (solute carrier family 2 member 3)
- SLC35E3 (solute carrier family 35 member E3)
- SLC4A4 (solute carrier family 4 member 4)
- SOAT1 (sterol O-acyltransferase 1)
- SOCS2 (suppressor of cytokine signaling 2)
- SPDEF (SAM pointed domain containing ETS transcription factor)
- SPINT1 (serine peptidase inhibitor, Kunitz type 1)
- SST (somatostatin)
- STXBP2 (syntaxin binding protein 2)
- SYNE3 (spectrin repeat containing nuclear envelope family member 3)
- TFAP2A (transcription factor AP-2 alpha)
- TIMP3 (TIMP metallopeptidase inhibitor 3)
- TIPARP (TCDD inducible poly(ADP-ribose) polymerase)
- TNFSF10 (TNF superfamily member 10)
- TNS3 (tensin 3)
- TP53I3 (tumor protein p53 inducible protein 3)
- TPP1 (tripeptidyl peptidase 1)
- WIPI1 (WD repeat domain, phosphoinositide interacting 1)
- XBP1 (X-box binding protein 1)
- ZFP36 (ZFP36 zinc finger CCCH-type)
- ZFP36L2 (ZFP36 like 2 zinc finger CCCH-type)

Decreased expression (158):
ANP32E ARL6IP1 BARD1 BIRC5 BOP1 BRCA1 BUB1 BUB3 CA12 CACYBP CCDC85B CCL19 CCL21 CCNA2 CCNF CDC20 CDC25A CDC7 CDCA4 CDCA8 CDK1 CDKN3 CEACAM5 CENPF CENPU
CKS2 CLU CPSF1 CTPS1 CXCL13 CXCL14 DLGAP5 DTL EEF1D EIF4B ELF3 ENPP2 EPN2 ESPL1 EXO1 EZH2 F12 FABP5 FANCG FANCI FAS FBL G3BP1 GINS2 GNG12
GRSF1 H2AZ1 H3-3B HELLS HES1 HJURP HMGB2 HMMR HOPX HPRT1 HSPD1 HSPH1 IGFBP3 IGFBP4 IGFBP7 IMPDH2 ITGB3BP JPT1 KCNJ2 KIF15 KIF18B KIF20A KIF2C LAMP5 LDHB
LGALS4 LIG1 LRP8 LSM3 LSM4 MARCKS MCM2 MCM6 MELK MET MKI67 MTA1 MYC NAP1L1 NHP2 NME1 NOLC1 NOP56 NPM1 NPY1R NR2F1 NT5DC2 NUP210 NUSAP1 OXCT1
P4HTM PAICS PARP2 PCNA PCYOX1L PDGFRA PEBP1 PLAAT3 PLK1 PLK2 PNP POLE2 POLR1E POLR1G POLR2I PPAT PRC1 PRPS2 PRR7 PTTG1 RARRES1 RFC5 RGS2 RNASEH2A RPL14
RRM1 RRP1B RUVBL2 SIGMAR1 SLIRP SNRPD2 SPAG5 ST7 STEAP1 STOML2 SUV39H1 TACC3 TARBP1 TFPI TGFBR2 TM4SF1 TMEM109 TMEM97 TOP2A TP53 TPX2 TRIP13 TRIP6 TROAP TXN
TYMS UBE2C UBE2S UGCG USP13 VCAM1 WNT5A YBX3
